Organism: Homo sapiens
Source: Harmonizome dataset LINCS L1000 CMAP Chemical Perturbation Consensus Signatures
Set type: small molecule perturbation
Association: gene-small molecule associations by differential expression of gene following small molecule perturbation
Measurement: gene expression by L1000 assay

Increased expression (218):
TST, HMGB3, YIPF6, P2RX5, NIPSNAP3B, ZNF816, SPDEF, TNFSF14, C3, RETREG1, PKD1L1-AS1, MIPEP, HTR3A, PLAAT4, MYCN, TCEAL1, ZBTB44, GK3, C1GALT1C1, CEACAM3, ESR1, GPER1, CSNK2A2, MRPS15, CLEC4E,
ZNF14, PEX3, MCTP2, CEACAM5, SLC27A2, HLA-DOB, PSG1, FBXW4P1, CENPX, NAE1, CCR8, ZMAT5, PIN4, TSHB, CD19, KIF5A, KLHL28, ADAM28, TRH, HPGDS, ST6GALNAC2, PLLP, IL9R, DENND1B, MMP26,
ZNF536, H2AC25, FAIM2, OXLD1, HTR1E, CFI, GPR157, ATOX1, CKS2, KIR3DL1, FCRL2, GNLY, TRAPPC6A, EMID1, WNT11, TFF3, CIAO2B, SLC46A3, SVEP1, PTPRCAP, NDUFA8, SCD5, TRAPPC13, CD72, B3GALT4,
CYP2J2, BCL2L14, CRYGB, SLC25A38, HPSE2, FMO5, SLC19A3, RAB40B, IRF9, ACSF2, PIGL, TMEM143, BANK1, GTF3A, IFIT5, MRPL48, RLN1, EN2, PARD6A, DCTPP1, RPA2, SCGB2A1, MRPL34, ZNF701, SYNDIG1,
RAB4B, PVT1, MAP4K1, ODAD2, CRB1, CDC14B, MC5R, EMX2, KIR2DL4, MRPL22, WFDC2, CAMLG, TMEM14A, MAP3K20, CCNT1, CTSH, SCGB1D1, MAPK9, NDUFB7, CXCL14, TAAR2, H2BC12, TRPC6, DUSP14, POM121L2,
VPS11, STAT4, CRLF3, WBP4, IKZF2, INO80D, RARRES1, TAAR5, DNAJC16, CFB, SGPP1, TBK1, OPHN1, CCDC7, MRPS22, CXCR6, PSG9, MYO16, BLK, IFI27, SPINK5, PSD3, ZNF702P, SLC6A12, LINC01587,
TDRD3, CA1, CACNA2D2, ISG20, UVRAG, RAB33A, LIN7B, HEY1, BCAS1, YOD1, FKTN, ENDOD1, PLGRKT, BOLA1, HDC, CACNB4, MRPL40, BAMBI, RSRC1, YAF2, SLC34A2, RIMS2, NDUFA1, CLDN17, RBMX2,
SLC24A2, LYN, OR2C1, KIR3DL3, MED18, FERRY3, SNAP91, SPON2, RWDD1, ASPA, SCNM1, LGALS9, SUCLA2, TRIM21, NDUFA7, SMIM8, ATP2C2, OLFML1, AGA, ZNF221, LEPROT, CYP2A6, ADGRL3, HERC6, ZNF835,
ATXN8OS, PLPP1, ZNF35, RBBP7, CCZ1B, MRPL16, UNC5C, DHRS7B, DHRS7, MTFR1, TEX264, ANGPTL4, MICU2, CETN2, TGS1, HOPX, ZMAT3, MEP1B

Decreased expression (209):
LMO1, EIF4H, OBSL1, POFUT2, FKRP, KPTN, ADGRE1, FOXE3, LRAT, GNB1, TACC3, TBC1D1, MSL1, EDIL3, CKAP4, INTS3, DAZAP1, MYH9, CDC42BPB, ACTN1, PNLIP, ROR1, SLC3A2, SMAD4, DTX3,
MIR600HG, FUS, WRN, POGK, PHLPP1, NMT1, MFGE8, TSPYL4, KLF10, WDR1, CAPN1, MEX3C, PODXL, VAPA, MSN, KRTAP5-9, YKT6, UNC119B, PLEKHM2, KLF11, CNOT9, BRD1, PEA15, TATDN2, PPP6R3,
FOXN3, NDFIP1, ZNF142, MAP3K10, UBE2Z, PGRMC2, RFC2, CLPS, PLVAP, DRD3, RGP1, COTL1, BMP8A, FZD7, CTRB2, IGHMBP2, KCMF1, ALCAM, OPRK1, RAB1B, PCDHB3, ENAH, MAP1B, GPR176, ZXDC,
SREBF2, ANKH, VCL, RECQL4, IMMT, SYMPK, PPP1R14B, NKX2-8, BEX3, PTBP1, GANAB, OTUD4, PRRC2C, CSDE1, ACBD3, CPA1, TBC1D4, CDKN2B, PRSS1, KDM2A, SNHG14, USP7, ZBTB40, ZFAND5, TUBA4A,
TPR, HTN1, YLPM1, UCP3, CHST3, LIN28A, CBS, MAP3K11, SLC7A5, KDELR3, CHKA, EHD1, ZBED4, SLC6A9, SLC9D1, SCMH1, ACTR2, SEC31A, CHST1, CCNI, S100A3, HNRNPA2B1, ETNK2, FLNA, FBXO7,
ADGRL4, FHL3, CDH2, ARHGAP35, RAB11FIP5, DVL1, ZNF197, MXRA8, PLAA, CLIP2, SSH1, RBM47, GLYR1, MBTPS1, FST, ZNF638, COL5A3, BBS1, CYP51A1, CA5BP1, U2AF2, CHMP3, POLDIP3, MYL7, CAVIN1,
C11orf68, RBM14, HNRNPM, DENND5A, SLC43A3, CACYBP, EN1, MEF2D, FSTL1, POLR3D, DUSP7, KDM5B, ARHGEF10L, CBR1, REPIN1, PLOD1, ADAM12, LRP1, ESRRG, SH2B3, DNAJB2, G6PD, GSE1, WASF2, SYNJ2,
SH3BGRL3, SLC25A13, RTN4, MIEF1, BCL2L11, ZCCHC2, FOXN1, MEF2A, SRRM1, HMG20A, MAPK1IP1L, RANGAP1, NUCLEOLIN, DALRD3, MTARC1, CDV3, TPM2, NSD2, UBN1, HLX, UBP1, LMNA, IMPACT, ST3GAL1, HTR7,
CDC73, CLASRP, KPNA4, DMPK, PCDHB13, PLCB2, SGSM3, RRP12, SF3B2

Gene list: BRD-K49029187
